Gene set: Venlafaxine-320 mg/kg in Water-Rat-Heart-5d
Species: Rattus norvegicus
Database: Enrichr library DrugMatrix
Set type: genes differentially expressed in rat or human cells and tissues after a compound
Resource: https://ntp.niehs.nih.gov/drugmatrix/

Up-regulated or higher (295):
Acadl Acads Acadvl Acox1 Acss2 Adam15 Adamtsl4 Aifm1 Aldh3a2 Aldh6a1 Alkbh3 Amfr Anp32e Anpep Ap2m1 Arl6ip5 Arrdc2 Asic3 Atp1b1 Atp5f1c Atp5po Aurkc Babam2 Bach1 Bag1
Baiap2 Bola1 Btbd10 C17h6orf62-ps1 C1qbp Calm2 Calm3 Canx Cavin3 Cblb Ccni Cd36 Cdk11bl1 Cdkn1a Cdv3l1 Cib1 Cidea Cisd1 Clk4 Clns1a Clpx Cltc Cnot10 Col2a1 Col4a1
Cops2 Cops4 Coq7 Coq9 Cox17 Cox6a2 Cox7b Cr1l Cryab Csrp3 Cstb Ctla2a Ctsl Cyp4b1 Cyyr1 Dab2ip Dcn Ddi2 Dhrs11 Dhrs7c Dock9 Dram2 Dstn Ece1 Eef1b2
Ehd2 Eif2s1 Eif5 Emc10 Enc1 Esam Ewsr1 Faap24 Fabp4 Fam107a Fam98a Fbxo9 Fbxw5 Fhl1 Fitm2 Fkbp5 Folr1 Fth1 Furin Gadd45a Gbe1 Glul Gpc1 Gpcpd1 Gpihbp1
Gstp1 Hacd2 Hbs1l Hip1r Hmgb1 Hmgn3 Hnrnpk Hnrnpm Hprt1 Hrc Hspa5 Ibsp Id1 Id3 Ifngr1 Inha Itgb1 Ivd Ivns1abp Jade1 Kank1 Kdelr1 Klc1 Klf9 Lamb2
Ldb3 Ldha Lgals3 Lmcd1 LOC120101643 Lrg1 Ltbp4 Lypla2 Macrod1 Man2c1 Mcrip2 Mdh2 Mfge8 Mfn2 Mgp Mif Mmp14 Morc3 Mrpl16 Mrpl41 Mrps35 Msrb1 Mxd4 Mybpc3 Myh9
Mypn Ndufa10l1 Ndufb10 Ndufb7 Ndufs6 Ndufv2 Nek7 Nexn Nid2 Nlgn2 Nme2 Nomo1 Nr1d2 Nrbp2 Nudt4 Oas1k Pan3 Park7 Pccb Pde4dip Pdk4 Pebp1 Pecam1 Pfdn2 Pfkm
Pgam1 Phb2 Pklr Plat Plcd1 Plcg1 Pmpca Pnpla2 Polr2i Ppfibp1 Ppp1cb Ppp1r18 Ppp2ca Prodh1 Psma5 Psmb3 Psmc1 Psmc2 Psmd2 Psmd6 Psme4 Ptpn11 Pts Puf60 Pxdn
Pxmp2 Rab11a Rab11fip5 Ramp2 Rapgef5 Rbbp6 Rbis Rbm10 Resf1 Rock2 Rpl10 Rpl39 Rps15 Rps6 Rps8 RT1-DMb Rtn1 Samm50 Scn7a Scoc Sdcbp Sdhd Septin9 Sesn1 Slc25a4
Slc30a9 Slc7a6 Slco2b1 Snn Snrpb Snrpel1 Snx33 Son Sorbs1 Sorbs2 Xdh Sparc Sparcl1 Sptbn1 Srsf11 Srsf5 Stmn1 Sts Sulf2 Sult1a1 Sumo3 Tagln Tarbp2 Tcea3 Tcp1
Tcp11l2 Tfam Tgm2 Tgoln2 Timm10 Timm13 Tle5 Tmed9 Tmem14c Tmem38a Tnfsf12 Tnni3 Tob2 Tpm2 Tpt1 Trappc13 Tsc22d1 Tspan3 Ttn Ttyh3 Txnip Ube2b Ube2j2 Ube2r2 Ubl3
Ubqln4 Ubxn6 Uqcrh Urod Use1 Usp28 Vdac2 Vdac3 Vegfb Wbp1l Wdr13 Wipf3 Wsb2 Xpo7 Ybx1 Ybx3 Ywhae Zfand6 Zfp330 Zfp36l1

Down-regulated or lower (305):
Acadm, Acat1, Acp6, Acta1, Acta2, Actn2, Adamts1, Adora3, Adprhl1, Adprs, Akr1b1, Akt1, Akt2, Alas1, Alas2, Anapc5, Anxa1, Apln, Apoe, Apoo, Araf, Arf4, Arhgap21, Arid2, Arl2bp,
Atf3, Atp2b1, Atp5f1a, Atp5f1d, Atp5mc1, Atp5mc3, Atp5pb, Atp6v1a, Bag2, Bag3, Banf1, Bcas2, Bola3, Bri3, Btbd1, Btg2, Bzw2, C18h18orf32, C20h6orf136, Cav1, Cavin1, Ccl2, Ccl6, Ccn2, Ccng1,
Cd63, Cd74, Cdc42, Cfl1, Chst10, Chtopl1, Ckap5, Ckm, Clic2, Cmpk1, Coa5, Col4a5, Copa, Copz2, Coq3, Cox10, Cox14, Cox5a, Cox8b, Cpt2, Crat, Cs, Cxxc5, Cycs, Daam1,
Ddx6, Depp1, Dmac1, Dnajb9, Dnpep, Dsp, Dus1l, Dync1li2, Efr3a, Egln3, Ehd4, Eln, Esd, Fat1, Fblim1, Fech, Fez2, Fhl2, Fmc1, Fos, G0s2, Galnt2, Gask1b, Gda, Gfm1,
Gfpt2, Gja1, Glod5, Gnb1, Gpx3, Grn, Grpel1, Gypc, Habp4, Hacd1, Hadh, Hadhb, Hccs, Hcfc1r1, Hfe, HIAT1, Hikeshi, Hmgn1, Hopx, Hspa8, Hspb3, Hspb6, Hspb8, Htra3, Idh3g,
Igfbp5, Immt, Ipo7, Isg20l1, Isyna1, Kcnt1, Kctd1, Kgd4, Klhl41, Pnp, Kmt2b, Lamp1, Lamtor2, Lamtor3, Ldaf1, Ldhb, Lgals1, Lias, Lman1, Lmod2, LOC120102456, Loxl1, Lrrc4b, Lsp1, Lyz2,
Maf1, Marchf6, Mcee, Mdh1, Med1, Mlip, Mpc1, Mrpl17, Mrpl18, Mrpl3, Mrpl42, Mrps12, Mrps16, Mrps23, Mrps30, Mrps33, Msmo1, Mtch2, Mtx2, Myadm, Myl3, Mylk3, Nap1l4, Ndel1, Ndufa3,
Ndufa5, Ndufb11, Ndufb5, Ndufb8, Ndufs7, Nfib, Cbfb, Nnt, Nptn, Nrep, Ntmt1, Ola1, Osbpl9, Otud4, Oxa1l, Pabir1, Pacsin2, Pcca, Pcmtd2, Pdlim1, Pdlim3, Pecr, Penk, Perp, Pgap6,
Pgk1, Phlda1, Phospho1, Pkdcc, Pkig, Plac8, Plbd1, Plec, Plpp7, Pole4, Polr2f, Popdc2, Postn, Ppa1, Ppp1ca, Ppp1r14c, Ppp2cb, Prdx1, Prdx2, Prkar1a, Prph, Prr14, Psmb7, Psmd4, Ptp4a3,
Pum2, Qki, Rab3a, Rarres2, Rbmx, Rbpms2, Retsat, Rexo2, Rgs2, Rnase4, Rnf7, Rpl12, Rpl23, Rpl29, Rpl32, Rpl35a, Rpl6, Rps10, Rps17, Rps19, Rps20, Rpsa, Rrad, Rrp7a, RT1-Da,
Rtl8a, S100a4, Sar1b, Scp2, Sdhb, Serf2, Sert1, Sh3bgr, Slc25a3, Slc25a30, Slc35f5, Slc38a2, Slc4a1ap, Sln, Slpi, Smad5, Smim3, Smpd1, Snw1, Spink8, Src, St3gal6, Stard7, Dst, Tacr1,
Tagln2, Tardbp, Tars2, Tfrc, Tjp1, Tln1, Tmcc2, Tmed7, Tmem126a, Tmem256, Tmem82, Tns1, Tppp3, Trappc2, Tsc22d4, Tspan12, Tuba1b, Tubb4b, Txlnb, Txn1, Txndc12, Ubqln1, Uqcc2, Urm1, Vim,
Vps29, Vps51, Xirp1, Ywhah, Zfx
